scoulerine
Homo sapiens, DSigDB

Evidence: expression signature from Connectivity Map microarrays

Up in HL60 cells (3):
- CD86 (CD86 molecule)
- NR4A2 (nuclear receptor subfamily 4 group A member 2)
- THBS1 (thrombospondin 1)

Down in MCF7 cells (1):
PIGL

Down in PC3 cells (4):
- H2AC6 (H2A clustered histone 6)
- H2BC21 (H2B clustered histone 21)
- IGFBP5 (insulin like growth factor binding protein 5)
- PPP3R1 (protein phosphatase 3 regulatory subunit B, alpha)

Up in PC3 cells (17):
AKAP12, AMIGO2, ARG2, DUSP1, FKBP4, GPRC5A, HSPA1A, HSPA1B, HSPA4L, HSPA6, HSPB1, HSPH1, IL33R, PMEPA1, PTHLH, RAD23B, SLC7A5
